Gene set: CYP4V2
Species: Homo sapiens
Database: Harmonizome dataset LINCS L1000 CMAP CRISPR Knockout Consensus Signatures
Description: cytochrome P450, family 4, subfamily V, polypeptide 2. This gene encodes a member of the cytochrome P450 hemethiolate protein superfamily which are involved in oxidizing various substrates in the metabolic pathway. It is implicated in the metabolism of fatty acid precursors into n-3 polyunsaturated fatty acids. Mutations in this gene result in Bietti crystalline corneoretinal dystrophy. [provided by RefSeq, Jul 2008] (NCBI Entrez Gene Database, 285440)
Link: https://ncbi.nlm.nih.gov/gene/285440
Set type: gene perturbation
Association: gene-gene associations by differential expression of gene A following perturbation of gene B
Measurement: gene expression by L1000 assay

Increased expression (250):
FIS1, TFF3, FGFR3, IGFBP5, OLFM1, ALCAM, HMGB2, ADIRF, ADO, HOXC6, BRCA1, SELENOP, CDCA4, ZBTB18, HMGB3, OLFM4, CCNF, ENPP2, SIRT3, IGFBP4, HMGB1, ABHD6, KIF20A, TFF1, AKAP7,
NTRK2, PRDX2, RXYLT1, WNT5A, CXCL12, CHEK2, ADD3, DCXR, INSIG1, CTNNAL1, PDIA3, LDB2, KIF14, SMC1A, FOXM1, SLC75A1, SLC37A4, TBL1XR1, SORD, LBR, TRMT5, GOLGA8A, ASCL1, LEPR, PRKDC,
DNASE1L3, TSPAN8, FABP1, DPYSL3, RMI1, ATP8A1, HADHA, ELN, NEMP1, MSX1, TMT1A, SHLD2, ASPM, ARHGAP19, MDFIC, NEK2, PTCH1, TNC, ENPP1, NCAPD3, CADPS2, MYBL1, DUT, WFS1, LPCAT1,
AKR7A2, RNPS1, ALPL, TARDBP, SUCLG2, HMGN2, CSE1L, REG3A, CPS1, MAP7, ABHD10, CDKN1B, KIF15, CLU, FXYD6, DLGAP5, ALDH1A2, PRC1, ARL6IP1, TACC3, COPS7A, RPA3, SYNE2, ERLIN2, PARK7,
CTR9, SUZ12, GSTM3, STEAP1, MSANTD2, THYN1, AGR2, KIF18A, C4BPA, MST1, FBXO5, HNRNPA3, SCD, CPVL, RBBP8, ICMT, PSIP1, SPINK1, PDCD4, ZBTB20, ZCCHC14, THAP12, CEP55, CEACAM6, TBX3,
RBBP4, TMPO, SACS, BEX1, GLG1, EGR2, PENK, NUSAP1, WDTC1, TOP2A, SPC25, TUBB2A, NSD2, RPS26, PARPBP, NRN1, NES, DDHD2, LANCL1, IRX5, TMED2, NTS, CPA3, DHCR24, IMPDH2,
NEIL3, CEBPA, TARP, UGT2B15, BCLAF1, VRK1, COMMD8, NSL1, IGFBP2, ADRA2A, CDH2, FAM111A, FANCA, NHS, CD99, SPAG5, HAT1, MFAP4, TROAP, GCA, KIF18B, HNRNPA2B1, RNASE1, FOXF1, COX7B,
COL14A1, ISYNA1, GNG11, CLCA1, GINS2, C8orf33, RNF4, ACAT1, LRRC17, RUFY3, RAMP3, ABCB1, PBX1, GSTA1, NPY1R, ACE2, KIAA0232, ANXA6, MRFAP1L1, RAD51AP1, LGR5, TOB1, TNFSF13B, HMGN1, PTMA,
STC2, NANOG, AUTS2, COMP, UBE2C, NCAPG, AURKA, CTSK, NKX2-2, HMGN5, C6orf62, SH3BP4, USP1, CIT, ATP8B1, CDH11, E2F2, LCMT2, GGH, PHLDA1, HOXC4, TSPAN5, NUDT1, RACGAP1, TXLNA,
GAA, PTGES3, DBF4, PRIM1, TDP1, RPA1, TMEM38B, BIRC5, GTSE1, ZW10, CENPF, HMMR, LONP2, SLC25A15, CASP2, PBK, TTK, HELLS, ADD1, DAAM2, SKP2, TOMM34, CYP2B6, KRCC1, PRR5L

Decreased expression (249):
S100A8, HSPB1, LTF, SSBP2, KRT14, S100A9, HS2ST1, INAVA, CRYAB, KYNU, SLPI, GPRC5A, KRT7, CA12, ASS1, MVP, HSPA2, ATF3, CDKN1A, ZNF91, CD55, AHNAK2, HMOX1, CXCL10, VEGFA,
SERPINB2, HDAC9, MT1X, LCN2, MT1G, ADM, SOD2, C3, CFB, GADD45A, MX1, KLF6, NVL, RELB, TRIM29, TNFSF10, NRCAM, CCL20, POSTN, RND3, CSTA, HSPA1A, CD14, MT1M, GJA1,
CHI3L2, LAMB3, CMAHP, IL32, ISG20, HSPA6, FN1, ABLIM1, OSBPL10, MBOAT7, AQP3, FTH1, POLDIP2, COCH, RPS4Y1, SLC2A6, EFNA1, PHLDA2, SLC7A7, S100A7, MT1HL1, KRT6A, PLBD1, MYC, AKAP12,
KRT23, CCN2, MT1E, TBC1D8, NEU1, ALOX5AP, KRT17, CHST2, CP, RFTN1, LHFPL2, ALOX5, DNAJB2, IPO13, SERPINB5, KRT16, ITGA3, NEBL, ENC1, MMP7, MEIS2, NOX4, KLF5, SIK1, UBE2L6,
S100A2, ACTN1, PERP, BTG2, TNFSF4, SPRED2, MYO6, MT1H, TUFT1, AMIGO2, MAN1C1, OPTN, AIM2, PDZK1IP1, PFKP, TDO2, ZMAT3, NFKBIA, MMP1, GCNT3, VLDLR, MT1F, CXCL9, NEDD9, IFI44L,
SLC2A1, PIEZO2, GABRP, CNPY3, KANK1, MGLL, CHI3L1, IER5, CXCL8, IFIH1, CXCL13, IFI44, MUC4, ABCG1, FOXO1, CA2, PARD3, CYP4B1, IRF7, TNFRSF12A, APOD, PLA2G2A, P4HA2, TES, HACD1,
SLC12A8, CXADR, FHL2, DENND1B, FLRT3, PSAP, LYPD3, EMP1, INPP4B, SCEL, NT5E, S100A11, TAP1, SERPINB1, LAT2, TUBB2B, AZGP1, DSP, NSFL1C, MX2, BLVRB, TNIP1, CALML5, ETHE1, CYBB,
ZBED2, BEX4, FOSL2, MAST4, KRT5, RGS16, PPP1R15A, CD37, CXCL11, SIX2, CD163, CD44, CTSH, SINHCAF, TACSTD2, IL1RN, FOXD1, STK26, LAMC2, NRIP3, RRAD, EPS8L2, MAFF, LRRC1, YPEL5,
CYP24A1, GAREM1, PRSS8, LIMK2, SLC18A1, FRMD4B, MARCHF3, PLK2, CTSS, SPRY1, GBP2, DIPK1A, SLC39A8, PYGB, S100A14, GALC, SLC38A1, LPAR6, GBP1, PFKFB3, PDZD2, HLA-DQA1, FOS, ADGRL2, INHBA,
NDRG1, FCGBP, MAGEA3, PRAME, TNFRSF10B, MFAP5, WDR7, SGK1, PTK2B, NCF1C, TMPRSS4, MAL, BCL3, TGFBR3, RALA, ADAM10, CCDC86, TMBIM1, MYO5A, HBEGF, TCL1A, LZTS3, IRS2, ELOVL5
